levomepromazine-3440
Homo sapiens, Harmonizome dataset CMAP Signatures of Differentially Expressed Genes for Small Molecules

Set type: small molecule perturbation
Association: gene-small molecule associations by differential expression of gene following small molecule perturbation
Measurement: gene expression by microarray

Increased expression (100):
- ACACA (acetyl-CoA carboxylase alpha)
- ADAP1 (ArfGAP with dual PH domains 1)
- ADGRL1 (adhesion G protein-coupled receptor L1)
- ANP32A-IT1 (ANP32A intronic transcript 1)
- APOM (apolipoprotein M)
- ARAP1 (ArfGAP with RhoGAP domain, ankyrin repeat and PH domain 1)
- ATP10A (ATPase phospholipid transporting 10A (putative))
- ATP2A3 (ATPase sarcoplasmic/endoplasmic reticulum Ca2+ transporting 3)
- BBS9 (Bardet-Biedl syndrome 9)
- BHLHE40 (basic helix-loop-helix family member e40)
- BMP7 (bone morphogenetic protein 7)
- BST2 (bone marrow stromal cell antigen 2)
- C1QTNF3 (C1q and TNF related 3)
- CACNB2 (calcium voltage-gated channel auxiliary subunit beta 2)
- CAPN15 (calpain 15)
- CCNG2 (cyclin G2)
- CFDP1 (chromatin remodeling protein CFDP1)
- CHRNB1 (cholinergic receptor nicotinic beta 1 subunit)
- CYP26A1 (cytochrome P450 family 26 subfamily A member 1)
- DEF6 (DEF6 guanine nucleotide exchange factor)
- DPY19L1P1 (DPY19L1 pseudogene 1)
- EPOR (erythropoietin receptor)
- FGL1 (fibrinogen like 1)
- FH (fumarate hydratase)
- FKBP8 (FKBP prolyl isomerase 8)
- FOXN3 (forkhead box N3)
- FPGT (fucose-1-phosphate guanylyltransferase)
- GFUS (GDP-L-fucose synthase)
- GLRX3 (glutaredoxin 3)
- GPR143 (G protein-coupled receptor 143)
- H1-4 (H1.4 linker histone, cluster member)
- H4C1 (H4 clustered histone 1)
- HLA-G (major histocompatibility complex, class I, G)
- HPS1 (HPS1 biogenesis of lysosomal organelles complex 3 subunit 1)
- ICAM1 (intercellular adhesion molecule 1)
- IL11 (interleukin 11)
- INCENP (inner centromere protein)
- INSIG1 (insulin induced gene 1)
- IRF1 (interferon regulatory factor 1)
- IRS2 (insulin receptor substrate 2)
- ISG20 (interferon stimulated exonuclease gene 20)
- ITGB4 (integrin subunit beta 4)
- ITPK1 (inositol-tetrakisphosphate 1-kinase)
- KATNB1 (katanin regulatory subunit B1)
- KIDINS220 (kinase D interacting substrate 220)
- KLHL24 (kelch like family member 24)
- LUZP1 (leucine zipper protein 1)
- MAFF (MAF bZIP transcription factor F)
- MBTD1 (mbt domain containing 1)
- MED28 (mediator complex subunit 28)
- MTRF1L (mitochondrial translation release factor 1 like)
- MXD3 (MAX dimerization protein 3)
- NEURL1 (neuralized E3 ubiquitin protein ligase 1)
- NPIPB3 (nuclear pore complex interacting protein family member B3)
- NR4A2 (nuclear receptor subfamily 4 group A member 2)
- OR1D2 (olfactory receptor family 1 subfamily D member 2)
- PGAP1 (post-GPI attachment to proteins inositol deacylase 1)
- PI4K2A (phosphatidylinositol 4-kinase type 2 alpha)
- PIM2 (Pim-2 proto-oncogene, serine/threonine kinase)
- PLCD1 (phospholipase C delta 1)
- POPDC3 (popeye domain cAMP effector 3)
- PPIL2 (peptidylprolyl isomerase like 2)
- PPP2R5B (protein phosphatase 2 regulatory subunit B'beta)
- PTGES (prostaglandin E synthase)
- PTGS1 (prostaglandin-endoperoxide synthase 1)
- QPCTL (glutaminyl-peptide cyclotransferase like)
- REL (REL proto-oncogene, NF-kB subunit)
- RPS6KA2 (ribosomal protein S6 kinase A2)
- S100A11 (S100 calcium binding protein A11)
- S100A4 (S100 calcium binding protein A4)
- SAPCD1 (suppressor APC domain containing 1)
- SCD (stearoyl-CoA desaturase)
- SIAH1 (siah E3 ubiquitin protein ligase 1)
- SLC17A5 (solute carrier family 17 member 5)
- SLC35E2A (solute carrier family 35 member E2A (pseudogene))
- SLC6A6 (solute carrier family 6 member 6)
- SLC9A8 (solute carrier family 9 member A8)
- SNAI2 (snail family transcriptional repressor 2)
- SOCS1 (suppressor of cytokine signaling 1)
- SREBF2 (sterol regulatory element binding transcription factor 2)
- SSH3 (slingshot protein phosphatase 3)
- STYK1 (STY kinase 1)
- SUPT6H (SPT6 homolog, histone chaperone and transcription elongation factor)
- SWAP70 (switching B cell complex subunit SWAP70)
- TAF1C (TATA-box binding protein associated factor, RNA polymerase I subunit C)
- TBC1D17 (TBC1 domain family member 17)
- TET3 (tet methylcytosine dioxygenase 3)
- TGM2 (transglutaminase 2)
- TMCO1 (transmembrane and coiled-coil domains 1)
- TMPRSS15 (transmembrane serine protease 15)
- TRPC1 (transient receptor potential cation channel subfamily C member 1)
- TUT4 (terminal uridylyl transferase 4)
- UNC119 (unc-119 lipid binding chaperone)
- USB1 (U6 snRNA biogenesis phosphodiesterase 1)
- USP34 (ubiquitin specific peptidase 34)
- VPS50 (VPS50 subunit of EARP/GARPII complex)
- WDR62 (WD repeat domain 62)
- ZBTB48 (zinc finger and BTB domain containing 48)
- ZFP36L2 (ZFP36 like 2 zinc finger CCCH-type)
- ZNF24 (zinc finger protein 24)

Decreased expression (99):
B3GALT4, DFFB, FBXO46, FSTL3, HIRA, IGFBP6, CLUHP3, MAFB, MTNAP1, FBXW12, GCNT1, GUSBP3, SEMA4A, HERC6, DGKE, CNN2, IFI35, ZNF652, IRF6, DIP2A, SLC2A6, RANBP17, MFSD11, NPTX1, PRPH,
EPB41L5, MRM1, TUBA3C, TSPAN14, STAG3L4, MED9, ATF7IP2, GINS4, SGTA, FMO4, BAHCC1, TSPYL2, ZNF446, FAM131A, WDCP, DUSP13B, TRAIP, VPS39, PCDHB8, UBE2L6, MRNIP, ABLIM3, TIMM50, VAX2, STEEP1,
STX1A, DGAT1, USP27X, CCDC69, RPAP1, WDR4, SIRT6, XYLT2, IL4R, SLC25A23, ACTL8, CLUH, KRT13, EXO5, CCP110, BFSP1, TEP1, EHHADH, INF2, CENPT, ITGA5, JMJD4, ATAD3A, CAMTA2, TGFBRAP1,
SLC44A1, CCDC9, GDAP1, RPL13P5, SLC8B1, PGPEP1, CCDC25, IFT70A, TLN1, ARHGEF10L, CCNE1, NSD1, ZDHHC11, NALF2, SLC9A2, PRR15L, MMP15, HMOX1, SLC25A21, CCNL2, CST6, CDK20, RHPN1-AS1, MACROH2A2
